Organism: Homo sapiens
Source: Enrichr library L1000 Kinase and GPCR Perturbations
Set type: genes differentially expressed after knockdown, knockout, mutation or overexpression of the named gene
Resource: https://clue.io/

Up-regulated or higher (300):
PHC3, BRSK2, RPL41, CASP5, RPS6, ANP32A-IT1, HSD3B1, CD22, PPIP5K1, H4C6, OPRM1, GCNT4, LGALS13, PHF24, GJA9, B4GALNT1, DIAPH2, ALOXE3, UTF1, GPR32, CNGB3, NCLN, STX17, AKAP5, RPAP1,
CDC42EP2, TSPY1, MAST2, UBE2I, DNPEP, OGA, DMC1, XYLB, DOC2A, SLC39A9, TAS2R9, TRPC7, TAAR5, LAMA1, DCAF13, GPATCH8, MLNR, SUPT4H1, PAPOLA, MAT2A, ZNF460, LARGE1, ZNF280A, CRYBA1, FLJ13224,
LINC01587, ARHGAP32, VAV2, CNKSR2, B3GALT5, TACR1, TRIM62, CCDC57, PVT1, TRIM15, CGGBP1, CEP43, KRTAP2-4, CEP295, TASL, BTRC, MED25, ATXN2L, RHO, SEC14L4, BAIAP2L2, RPS18, KDM4C, KRTAP1-3, FBXW10B,
MC2R, UBR2, C3orf36, PDZD7, SLC5A4, RPS6KA6, TEP1, SNPH, VPS11, NRXN2, FLT4, GRIP1, PACS1, PTPN21, BTNL2, HTR3B, TMEM94, SP3P, ACOT7, LMTK2, GRIK3, PHKG2, SGCD, NPFFR1, RNF5,
CHRNE, GRID2, RPL3, GRM5, BUD31, CACFD1, AKAP6, HTR1E, GPX5, PLEKHG3, TESPA1, LAS1L, RPS20, MIF, PSME2, NEUROD6, APOL5, IGHG1, SLC49A3, DAB1, GALR1, KIF26B, CNGB1, HUWE1, TCL6,
RPS3, N4BP2L2-IT2, TRBC2, KIRREL1, KCNK10, SCUBE3, PIK3R5, TAF6, TAPT1, ST8SIA2, LARP4B, SGPP1, FETUB, CACNA1C, BRINP2, GIPR, LOC157562, KCNB1, PLA2G2F, HPS4, CYP11A1, GABRA3, PILRA, S100A4, PDGFB,
ACSM1, FRAS1, MBL1P, CDKL5, CLCN7, SNTG2, OMG, KIF24, TFAP4, C13ORF41, CAMK2A, LRRN2, CDHR5, CYSLTR1, PKN2, GLP2R, UGT2B15, INHA, KPNA1, ESRRA, TNR, LRRC75B, PTPRJ, ZXDB, ADCK2,
C9ORF38, HESX1, AFF3, FSHR, FSTL4, PCDH11X, OR2J2, GHR, LIG4, CRY2, IFNA1, SH3TC2, PSEN1, DDR1-DT, LILRA1, MUL1, CLCN6, ERC2-IT1, TBX6, CADPS, PAK4, ITSN1, HEPH, SCAI, AMHR2,
SPG21, COL19A1, PITPNM3, MASP1, CD300C, UPB1, PRDM9, MADD, SMAD5-AS1, MSTN, MTMR7, NOX3, PRO2964, IHH, URB1, GREB1, SDHB, OR2H2, PRKN, COX4I1, APOOL, KCNAB3, MYEF2, PRKCD, LATS1,
GATB, UTY, H2BC15, GPR22, TGM5, H4C4, KREMEN2, APP, WDR74, LARP7, GNRH2, AQR, TRMT44, KLRA1P, OR10H2, BET1L, UBE3A, PCSK7, HIPK3, HFE, FOXH1, AP1S1, KLF8, DNAJC11, FAM224A,
CCNP, ATXN3, VPS50, TLN2, BCO1, RHBDF1, TLE1, LOC100507164, NUDT9, ITPK1, PMS2P4, SIGLEC7, CCT8, ZMAT4, IGHV5-78, PAPOLB, SLC9A3, MYCNOS, PHF8, LILRA2, GJA8, KCNV1, CTDSPL, PIK3C3, TYRO3,
CNNM2, L1CAM, VENTXP1, LILRA6, TBC1D2B, ZNF814, MAGEC3, P2RX2, FZD5, DOCK6, LAMB4, ATP2B3, CIRSR, BTBD7, USP34, ARFIP1, LOC57399, BTK, SLC25A10, CDY1, SLC2A11, PML, MAL, RPL13A, ATRNL1

Down-regulated or lower (300):
SPN, H2AC15, DGKQ, MGAT4C, DKFZP434A062, ZNF335, CFAP70, RGS6, APC, SLC6A5, ST20, PARP1, PDCL, CETN1, MOCS3, NPHP4, PAX1, MSN, HAP1, PRUNE1, TINAGL1, EXOG, TULP2, LINC00472, GRM2,
NACA2, RPGRIP1, TDRKH, LOC730227, SLC25A17, PAX7, CELSR1, ADRB1, LSM14A, PPP2R3C, CASP2, CDIP1, NCAPH2, PSG1, MTNAP1, RHBDD3, LINC01558, HDAC6, LOC100128640, RPL7, KLHL22, MATN4, FAM66D, FBXO40, MSI1,
BRF1, ADAM18, FUBP3, MROH9, INKA2, SLC35B1, BMP8B, MUSK, ANKRD55, SMAD9, ATP6V0A2, BMP6, GNAS, DGCR5, AMELY, WDR44, GPR45, TOP3A, IFT56, KLHL35, TSPAN32, RPL23AP53, PCYT1B, ADAM29, AVPR2,
CHERP, ZNF234, KHDC4, MED7, PCDHB1, CRHR2, CEP41, RPS29, SLC7A10, FKBP6, DNAAF2, TES, EXO5, AURKA, CHAF1A, FBXL8, ZFP64, ZNF821, PCNA, CLTC, PSMD9, DNAH9, TRAIP, SLC20A2, MAPK4,
CYLC2, TRIM46, CSTF1, ZNF45, EXTL3, EFR3B, HYDIN, CFAP46, PCDHB13, IGHA1, CCIN, USP46, TCF20, ABCA7, KRT33B, ADCYAP1R1, USP22, TLE2, DYRK1B, ANXA2, RNFT1, PGK2, EVI5, RARB, FSHB,
ZNF276, GRIK5, PCDHB3, MRPL20, INSL6, WRNIP1, COL11A2, UBAP2L, KRT36, DCAF15, KRT81, DYNC2I1, FAM76A, OPRL1, ZNF287, FABP5, POLR1G, ALX3, KCNC3, PSEN2, S100A5, GK2, CTAGE11P, MCMBP, CSNK1A1,
CATSPERG, CENPO, DHRS12, WAPL, MFAP3, CEP104, FKRP, ZNF35, ZNF221, LOC100288594, KCNB2, AFAP1, PLAAT2, TADA2A, TUBA1C, GTSE1, TNP2, KIAA0586, PRKACG, CDH18, MELTF, BUB1, HROB, TYMS, RBL1,
INS, JAK3, URB2, APBB1, ZNF484, GFOD3P, IL25, KRT32, NAA80, EDC4, NRF1, ARMC8, PHF7, LY6G5C, CCDC106, ZNF257, BOK, ZNF783, ATP6V0A1, FANCA, SLTM, CARD8, LOC100506571, TAF6L, VWA7,
SEC22A, OR3A3, FRMD8, ATP8B3, CALM2, TROAP, ANKS1B, ACTR8, OR7E19P, ADAM3A, TEKT2, LY6G6E, SCAND2P, GTPBP3, SSUH2, TUBA1B, HNRNPA1, DNASE1, KLK14, ASB1, BTG4, BAIAP2, TIMELESS, CCAR2, PRDM13,
CNOT1, RPS12, STX2, ABI2, ACTB, CCKAR, KIAA0319, BRD8, OXCT2, SNHG20, INPP5B, CT62, POLL, HLCS, SMIM7, ERAL1, RBBP9, MDC1, ATAD5, ACTL7B, HRH2, NTN3, ZNF41, PCDHGC3, CHST8,
IRS4, KCND1, IFNA6, MROH7, MAP7D3, SLC25A42, ANXA2P1, NAP1L2, CCNE1, GH2, MYCBP, BRAF, TTC33, GRK1, ZNF671, FUZ, DNAAF8, CEP250, TRBV10-2, SLC13A2, CCDC28B, PPP4R2, SEC14L3, SUZ12, PRSS50,
SAFB2, DTNB, YY1AP1, CLPP, ABCB11, EFCAB6, TMEM115, DPF3, NHLH2, ZSCAN12, ZPBP, TNP1, RAI1, PPIL6, CDC25C, KCNJ14, ACTL7A, PIWIL2, OGG1, PSMD11, OPRD1, PRDM11, RRP15, POLR2D, RAMP2

Gene list: GPRC5A knockdown 96h A549
